# SF3B3

Organism: Homo sapiens
Source: Harmonizome dataset CM4AI KOLF21J CRISPRi Gene Perturbation Atlas
Set type: gene perturbation
Association: gene-gene perturbation associations by differential expression of gene A following perturbation of gene B
Measurement: gene expression by RNA-seq

splicing factor 3b, subunit 3, 130kDa. This gene encodes subunit 3 of the splicing factor 3b protein complex. Splicing factor 3b, together with splicing factor 3a and a 12S RNA unit, forms the U2 small nuclear ribonucleoproteins complex (U2 snRNP). The splicing factor 3b/3a complex binds pre-mRNA upstream of the intron's branch site in a sequence independent manner and may anchor the U2 snRNP to the pre-mRNA. Splicing factor 3b is also a component of the minor U12-type spliceosome. Subunit 3 has also been identified as a component of the STAGA (SPT3-TAF(II)31-GCN5L acetylase) transcription coactivator-HAT (histone acetyltransferase) complex, and the TFTC (TATA-binding-protein-free TAF(II)-containing complex). These complexes may function in chromatin modification, transcription, splicing, and DNA repair. [provided by RefSeq, Jul 2008] (NCBI Entrez Gene Database, 23450)

Increased expression (272):
MEP1B, SPINK1, TRIM17, FGL2, HGF, GPR151, NCF1, RASSF10, TRPC3, OR10A2, SLC25A45, SH2D6, VSTM2A, TMEM175, RSPH6A, CD19, NTRK2, ZNF582, NDRG1, XPNPEP2, RHOXF2B, IL11RA, GRHL3, SLC6A4, UCN,
SLC5A1, LRRC8E, LIPH, SERPINA10, AADACL4, GHRL, HAS1, GSG1, HCST, TDRD7, PSCA, TTPA, ATP8B4, GPR75-ASB3, LGI1, NPIPA7, NPIPA5, CRYGN, IL2RB, CA7, TRIM72, SLC15A5, BMP8A, NUDT7, HSD3B7,
MPPE1, MSC, ASB18, XKR9, C1GALT1C1, FAM86B2, FSD2, LRRC37A, HCRTR2, ADH4, TAS2R30, SPMAP2L, CCDC9B, ELFN2, GBP6, NHLH2, UNC93A, ST6GALNAC2, GPR34, GOLGA6L10, UNC5CL, HTRA3, ZNF223, KRT86, APOBEC3B,
GGTA1, TEPSIN, CIROZ, SPMIP2, WASH8P, AGA-DT, H2BC26, FYB2, H2AC4, ZNF723, TEX46, STPG4, CFAP100, FLACC1, SMIM41, MYZAP, GC, TMEM236, CALCA, LYSMD1, PYDC1, ZBTB16, IRF5, TUBA3D, PCDHB16,
PTPRQ, ACHE, PCDHA9, IL12RB1, ZNF433, HCN2, ZNF773, GRAP, KCND3, ABO, LGSN, PABPC1L2A, SAMD15, IL1R1, GLIPR1L1, ZFP3, GJD3, FAM186A, C1QTNF6, SCN7A, ERAS, HLA-DPA1, NCR3LG1, WFDC3, OLFML1,
HPX, ABTB1, KCNF1, PCDHGA1, LMOD1, P2RY11, CCDC183, RASGRP3, MROH8, DHH, KLF1, LRRIQ3, NOX1, G0S2, COL28A1, GNA15, ABCG8, SMAD9, SLC13A5, ZNF541, CERKL, EFCAB9, UHRF1, DPRX, CRYBB1,
KLK14, TEX11, CFAP44, ITGAM, ERVV-2, RIN1, SERPINB7, GAS2L1, CNR1, C10orf105, ZBTB7C, WNT4, CCDC78, TTC29, UPK1A, EFCAB12, LY6G6D, RIBC1, SAMD7, ARHGEF37, NEIL1, SLC4A1, SLC17A8, ZC3H12A, SCUBE2,
NTN5, PLAC8, GPR68, LHX8, DCX, SIDT1, MFSD6L, OTX1, FCAR, FSTL3, TWIST1, PRSS27, POTEI, ACTR3C, ABCD1, SLITRK3, NKD2, C10orf90, AGBL4, KLHL26, FLNC, DNAH1, AHSP, NFE2, TAS2R46,
IL17D, ZC2HC1C, GRIK4, SLITRK4, FOSB, TP53INP2, ANGPTL7, PRSS50, NWD2, GNG8, KPNA7, EVPL, SERTM1, SP8, ALDH8A1, EMCN, POU3F2, COL11A2, NUTM2A, OVCH2, CARD6, OR13A1, IER5L, STUM, FAM89A,
DYRK4, ST3GAL6, MLLT1, PHF10, NAT1, SLC39A8, GADD45B, ACBD7, GNMT, HTR1D, SPATS2, ADCY2, TBL1XR1, MCUB, PPP1R15B, NSD1, GLRX, ADAMTS12, LAS1L, SYNJ2BP, PYGL, VPS54, ELOB, DVL3, HMGCR,
GANC, CHEK1, THOC2, RBPJ, HMGN5, NSUN7, SBNO2, CYTL1, POGLUT2, ZNF154, HOMER2, ESCO2, NFKBIZ, CP, CPEB4, KIAA0319L, SLC25A1, CCNB2, HDAC8, PHKG2, FGD1, CCDC80

Decreased expression (127):
NFKBID, SLC35A3, SLC30A3, ARHGEF5, NEURL2, WDR73, TXLNA, CDK5RAP2, RFXAP, ALOX12, ZNF551, ZDHHC1, LIPT1, METTL1, SPRYD7, USF3, SMIM29, BUB1B-PAK6, RTL6, FOXD3, PPFIA4, NAT9, RBM26, CPNE4, ADCY7,
TMEM200A, ENG, SNAI1, LEMD1, SLC3A1, HARBI1, SGMS2, DIO2, ATAD3C, ZNF816, ABCC10, NEURL1, DOK3, ARMCX5-GPRASP2, FOXI3, FLT3LG, SUMO4, DGLUCY, APOLD1, DHDH, SMARCD3, ELOVL2, STARD5, AOC2, ZNF540,
QPCT, APBA3, DUSP28, WNT3, PCDHA13, NRP1, TRPM6, RBM20, MAP10, CALY, REEP1, SREK1IP1, FBXO42, CYP7B1, NCR1, SCO2, SP1, SLC36A4, ARMC9, TAF13, SLC16A3, MAFF, LRRC8A, NECAB1, SLC27A1,
MINDY4, SPRYD4, MTAP, CCND3, DR1, DNAJA1, GPR153, TMEM68, NELFA, ACYP2, DSE, SUDS3, LIAS, PPP4R4, BCKDHA, NPTN, FRMD6, CCM2, CA12, RABIF, THAP2, XDH, PLAG1, MAP3K1, USP4,
CSRP2, BCL11B, RND3, DMRTA1, DTX3L, ICAM3, GRPR, RPRML, ZBTB9, HSF2BP, SNAP91, CCDC200, CEACAM1, CHLSN, PRPF4, WDR45B, ENKD1, UBALD2, PDE4A, ZNF205, CGRRF1, SIAH1, DLGAP2, RAB11B, CCDC150,
CEP76, CAMK4
